Organism: Homo sapiens
Source: Enrichr library LINCS L1000 Chem Pert
Set type: genes differentially expressed after treatment with a drug or compound
Resource: https://clue.io/

Up-regulated or higher (85):
- ABCC3 (ATP binding cassette subfamily C member 3)
- ACO2 (aconitase 2)
- ADAP1 (ArfGAP with dual PH domains 1)
- ADRA1A (adrenoceptor alpha 1A)
- AHNAK (AHNAK nucleoprotein)
- ARHGAP19 (Rho GTPase activating protein 19)
- ASXL2 (ASXL transcriptional regulator 2)
- ATOX1 (antioxidant 1 copper chaperone)
- ATP11B (ATPase phospholipid transporting 11B (putative))
- ATP2C1 (ATPase secretory pathway Ca2+ transporting 1)
- BMP7 (bone morphogenetic protein 7)
- BSPRY (B-box and SPRY domain containing)
- C14orf93 (chromosome 14 open reading frame 93)
- CAPZA2 (capping actin protein of muscle Z-line subunit alpha 2)
- CCL18 (C-C motif chemokine ligand 18)
- CD86 (CD86 molecule)
- CDHR1 (cadherin related family member 1)
- CNPPD1 (cyclin Pas1/PHO80 domain containing 1)
- CORO1A (coronin 1A)
- DICER1 (dicer 1, ribonuclease III)
- DNAI2 (dynein axonemal intermediate chain 2)
- DNASE1L1 (deoxyribonuclease 1 like 1)
- EBAG9 (estrogen receptor binding site associated antigen 9)
- EDNRA (endothelin receptor type A)
- ELAVL4 (ELAV like RNA binding protein 4)
- EML3 (EMAP like 3)
- EPS8L1 (EPS8 signaling adaptor L1)
- G6PC2 (glucose-6-phosphatase catalytic subunit 2)
- GDI2 (GDP dissociation inhibitor 2)
- HEBP1 (heme binding protein 1)
- HLTF (helicase like transcription factor)
- HNF4A (hepatocyte nuclear factor 4 alpha)
- HNRNPR (heterogeneous nuclear ribonucleoprotein R)
- HSP90B1 (heat shock protein 90 beta family member 1)
- HSPH1 (heat shock protein family H (Hsp110) member 1)
- IGHM (immunoglobulin heavy constant mu)
- INF2 (inverted formin 2)
- ING1 (inhibitor of growth family member 1)
- ITSN1 (intersectin 1)
- KIAA0753 (KIAA0753)
- KLHL21 (kelch like family member 21)
- LHX1 (LIM homeobox 1)
- LRTM1 (leucine rich repeat transmembrane protein 1)
- MAP2K3 (mitogen-activated protein kinase kinase 3)
- MELK (maternal embryonic leucine zipper kinase)
- NCAPD2 (non-SMC condensin I complex subunit D2)
- NPHP4 (nephrocystin 4)
- NQO2 (N-ribosyldihydronicotinamide:quinone dehydrogenase 2)
- NREP (neuronal regeneration related protein)
- NUDT7 (nudix hydrolase 7)
- OGT (O-linked N-acetylglucosamine (GlcNAc) transferase)
- PAPPA2 (pappalysin 2)
- PHGDH (phosphoglycerate dehydrogenase)
- PLSCR2 (phospholipid scramblase 2)
- POLG2 (DNA polymerase gamma 2, accessory subunit)
- PPFIBP2 (PPFIB scaffold protein 2)
- PPIA (peptidylprolyl isomerase A)
- PRDM10 (PR/SET domain 10)
- PRDM16 (PR/SET domain 16)
- PRX (periaxin)
- PTMA (prothymosin alpha)
- RBMX (RNA binding motif protein X-linked)
- RIMS2 (regulating synaptic membrane exocytosis 2)
- RNH1 (ribonuclease/angiogenin inhibitor 1)
- RPL31 (ribosomal protein L31)
- RRP1B (ribosomal RNA processing 1B)
- SERPINB13 (serpin family B member 13)
- SLC25A46 (solute carrier family 25 member 46)
- SLC29A1 (solute carrier family 29 member 1 (Augustine blood group))
- SLC38A6 (solute carrier family 38 member 6)
- SLC38A7 (solute carrier family 38 member 7)
- SOD2 (superoxide dismutase 2)
- SPINK2 (serine peptidase inhibitor Kazal type 2)
- SPPL2B (signal peptide peptidase like 2B)
- SRC (SRC proto-oncogene, non-receptor tyrosine kinase)
- SRGN (serglycin)
- SRPK3 (SRSF protein kinase 3)
- VEGFA (vascular endothelial growth factor A)
- ZNF586 (zinc finger protein 586)
- ZNF783 (zinc finger protein 783)
- ZNF79 (zinc finger protein 79)
- ZNF821 (zinc finger protein 821)
- ZNHIT2 (zinc finger HIT-type containing 2)
- ZNHIT3 (zinc finger HIT-type containing 3)
- ZNHIT6 (zinc finger HIT-type containing 6)

Down-regulated or lower (49):
ADAP2, AK2, AMDHD2, AP3S2, APEH, ARHGAP33, ARHGEF18, ARID5B, ATF4, ATXN2L, BBIP1, BMP15, CACNA1I, CACNB2, CADM4, CALHM2, CAPN9, CARMIL1, CD44, CD7, CHN2, CHRNG, CLEC7A, CTTN, DRAM1,
EIF5A, FAM149B1, FGA, GABBR1, GAR1, HAGH, HEATR1, HS3ST1, HTR3A, LRRC14, P2RY14, P2RY2, PCLAF, PNMA2, PROS1, RAB3GAP2, RBCK1, RNMT, SGF29, SHC1, TMEM97, XBP1, ZNF839, ZNRF4

Gene set: CPC014 A549 6H-s1104-10.0
